LJP007 HEPG2 24H-PD-0325901-0.04
Homo sapiens, Enrichr library LINCS L1000 Chem Pert

Set type: genes differentially expressed after treatment with a drug or compound
Resource: https://clue.io/

Up-regulated or higher (97):
FOLR1, OAT, TSPYL5, APOE, AKAP7, PIK3R1, TF, STAT1, PRUNE1, GSTA1, CAT, KLRK1, DEFB1, RGS2, ELP1, GSTP1, CYFIP2, CRYAB, COL21A1, EPHX1, BST2, CES1, MT1M, CCL5, COBL,
PDZK1, DHRS7, SESN1, APOA2, PDLIM1, PBLD, CLIC3, TPD52L1, BDH2, PPM1H, FADS1, PSPH, LHPP, HSDL2, GPER1, IRX5, FGG, DUSP22, APOC3, ALDH3B1, ACAA1, PTX3, AKR1C2, AHSG, AKR1C1,
ERBB2, IRAG2, NIPSNAP1, HMOX1, AKR1C3, ID2, GSTA4, CCDC69, TMT1A, ABAT, PDCD4, SLC11A2, NUPR1, CLU, ECHS1, KLHDC2, AGT, C5, TTC38, TST, HMGN3, PCK2, TNFSF10, SULT1C2, FTH1,
LY75, PMM1, MTSS1, PSMB8, APOM, DHRS1, ACSF2, C2CD5, SNHG32, CEBPA, ALDH6A1, ANK3, AFP, MAGED1, CRISP3, FGFR3, LGALS2, QPRT, ALDH2, WDTC1, PRKCZ, DDX17

Down-regulated or lower (92):
MFSD12, CD93, ITGA6, CCND1, COL3A1, TFPI2, HES1, CD74, ALDH1A3, SPRY4, NOP16, SPARCL1, EIF5A, VCAN, INPP1, ECM1, LPAR6, CPE, CXCL14, ADGRF5, POLG2, KRT19, TRAF5, COL15A1, RGCC,
PELI1, F2RL1, DSG2, RGS5, FABP5, CEMIP, SPON1, SPARC, RCC1, PUS7, PECAM1, FLT1, TXNRD1, ERG, FKBP5, CFLAR, AREG, AKAP12, PMAIP1, MYBPC1, PNP, COL10A1, DUSP6, SPRY1, XBP1,
GAL, PHLDA2, CLDN7, IFRD2, CEMIP2, PLAT, ECT2, IGFBP5, HSPH1, GYG1, GUCY1A1, IER3, GNG11, AEBP1, MAFF, LEF1, ADAM9, TCF7L2, CD200, PHLDA1, PDGFRL, PDLIM3, ELK3, IGF1, ENOPH1,
TM4SF1, ERO1A, HNRNPAB, ICAM1, TNFRSF21, SDC2, COL1A1, TMEM204, THBS2, CEACAM1, EMP1, SINHCAF, FAP, THBS1, SLC25A32, STEAP1, MYC
